# pparb 23093780 pancreas lof mouse gpl1261 gds4320

Organism: Mus musculus
Source: Enrichr library TF-LOF Expression from GEO
Set type: genes differentially expressed after knockdown, knockout, mutation or overexpression of the named gene
Resource: http://www.ncbi.nlm.nih.gov/geo/

Up-regulated or higher (889):
Plet1 Tle4 Gfpt1 Cpeb2 Tnfaip2 Pdzd2 Sgk2 Ptpn12 Il12b Ctnnbl1 Abhd11os Trabd Nrxn3 Phtf2 Ppih Gabrb3 Medag Mfap3 P4ha1 Kif16b Mtdh 5730420D15Rik Homer1 Gde1 Laptm4b
Sgms1 Slc25a26 Ergic1 Il1rap Vsir Palld Ikzf4 Tnfaip6 Surf6 Slc37a3 AV356799 Pafah1b1 Crip1 Ezr Serinc5 Dcaf10 Gbp8 C030034E14Rik A130010J15Rik BM239026 Lmna Tubg1 Abhd5 Scamp1 Cblc
Grem2 Pdzd8 Asah2 Kirrel3 Cp Ecm1 Gnai3 Runx1 Cttnbp2 Itfg1 Leprotl1 Antxr1 Dnajb9 Emb Gpr135 Trmt13 Efr3a Prrx1 St3gal3 Thoc7 Zfp277 Vgll4 Siglec1 Zwint Ywhag
Dhdds Gm15821 Mical3 Abca3 Rab3c Gabpb1 Traf2 Clta Mvp Cycs Fbxw24 Mmadhc BQ031062 Ctbs Acadsb Spred1 Utp23 Epcam Uba3 Gphr BG068937 Efnb2 Lrch2 Serp1 Acsl4
Ugt1a1 Cmas Penk Fbxw18 Paip2b Tsr3 BC028471 Fbxw7 Ficd AA958820 Tbc1d4 Tmem41a BG069003 Gsto1 Bzw1 Heca Atf6 Xpr1 H13 Myo5a Pnpo Snap47 Tnfaip8 AI506429 Mesd
Slc35a2 Ugcg Rpl14 Ripk4 Acp1 Ap2m1 Slc5a3 BC026585 Adarb2 Washc5 Nol11 Xbp1 Slc41a2 AV264369 Rbm45 Crybb3 Cd1d1 P2ry14 Prune2 Aldh9a1 Ngfr Cpd Mfap3l Fam162a Pten
Kcne4 Psd4 Tbc1d20 Ctss 2810025M15Rik Pabpc1 Scnn1g Znrf2 Hopx Scarb2 Afg1l Fzd4 4930474H20Rik Spcs3 Smarcb1 Asap1 Slc31a1 Casp3 Zkscan6 Aktip Eps15 Nudt10 Spaca1 Ugdh Gss
Tspan31 Tnfrsf1a Peds1 AK016930 Edem1 Ggact Nat8f4 Sdsl Syt10 Fzd3 Slc2a13 Acod1 Endog Chn1 Ptgr2 Dennd1c Tmtc4 Naa50 Sqle Lactb2 Mkrn1 Adora2b Tpd52 Eno1b Aicda
Aff4 Slc71a2 Dnajc5 Dapp1 Gpm6a Prkd1 Rab3d Itk Brd2 Hsd17b11 G6pdx Cxcl11 Sema4d Abcc1 Cul5 Itga6 Saa1 AI956758 Smndc1 Chchd3 Aass Lcor Slc39a11 Rbbp7 Ccdc85a
Fgl2 Rusc1 Glg1 Spag9 Cav1 D830016K09Rik Chgb Rad17 Paqr3 Tyrobp Nsmce1 1810019N24Rik Pitrm1 Pde5a BB306828 Arhgap12 Thbd BC003331 Igfbp3 Sdc4 St3gal5 AV370587 Sidt2 Nup93 Lcp1
Ppp3ca BM239897 Srpk1 Rgs1 Sftpd Ppp2r2b Prr13 Cldn1 Xpnpep1 BF607205 Tspan14 Adam10 Slc25a48 Gpr180 Erlin2 Srbd1 Slc39a6 Timm29 Apob Ube2b Fzd6 Eif4g3 Syt11 BB430136 Itgb1
Ahnak Arih2 9430015G10Rik Mapk14 Dpys Unkl Vwa5a Sugp2 Tmem255a Oat Kpnb1 Rasgrp1 Dpp3 Hars1 Sh3yl1 Hcn1 AU040320 Mdh1 Sel1l Tgm5 Grhl1 Selplg Nudt9 Slc16a6 Tm6sf1
Mcoln1 Ivd Itm2c Pik3c3 Fmo1 Gbp6 Apoc3 1810014B01Rik Pitpna Il13ra1 Rasal2 Sh2d4b Chpt1 Rpl15 Efna5 Pgam1 Urod Man1a2 Ndst1 Apc Tmem26 Txnl1 Qtgal Fam174b B3galnt1
Nabp1 Cpeb3 Cdca7 Pex11g Dbi Zfp367 Rapgef6 Syn2 Edem3 C78339 Dnah8 Bcl2l1 Tmlhe Pgap4 Fli1 Bsdc1 Me1 Adpgk Cybb Gna13 Stt3b Cds2 Sumf2 Apex1 Mtmr6
BM249454 LOC544903 Tbcd Zfyve27 Mgat2 Gdf3 Mims1 Bcl2l13 Noct Akap1 Wdr37 Washc4 BB539486 Pelp1 Yipf2 Mtarc1 BE986922 Kcnk10 C9 Sugct Lipa Pstpip2 Calr Cadm2 Cdh17
Tmem38a Mylk Sdcbp Slc6a20a Glrx2 Tbc1d9b Rab8b Ttpal Lonrf3 Coro7 Rap2b Pkib Bcl2a1d Ehd1 Acyp2 Capns1 Prr5l Ptger4 LTO1 Pfkfb4 Lrrtm2 Hspa8 Gpr26 F8 Ipo8
Nbr1 Tmc4 Ctsb 9330159F19Rik Abraxas2 Creld2 Galnt14 Rnf11 Anxa7 Entpd2 Kcnj5 Ppard Plod3 Marchf11 Syvn1 Npr3 Sgpp1 Nipal2 Ppp1r36dn Ap2b1 Mtpn Psma5 Iqgap1 Chid1 AV205260
Gbp10 Tcta C3 Osbpl6 Mlkl Isg20 Dynlt3 Calm1 Esyt1 Gsr 2410003I16Rik Hacd3 Rab30 Yipf5 BB321369 Araf Dglucy Septin7 Snap23 Mtmr10 5430405H02Rik Rsph9 Gpc6 Fhad1 Rhpn2
6330563C09Rik Hipk2 Nat8f2 Ube3c Sntg2 Nus1 Wars1 Acsf2 Atox1 Ak2 Slc9a9 Ankrd54 4930542N06Rik Fto Galnt7 Atg7 Ptcd1 Akt1 Cryz Pfkp Nol4l AW551984 Sytl3 Ifi35 Wipf1
B4galt1 Hspa5 Kcna2 Icam1 Micu2 Il1rn Zranb3 Zap70 Ms4a6b Golga1 Cask Lmbr1 Hsd3b2 Suclg1 Syce2 Csf2rb Sec23b Copz1 Kcnk9 Nucb2 Jun Nptn Ca5b Spint1 Gaa
Ehd4 Sec63 Rnf139 Cep19 Rtkn2 Mctp1 Syndig1l Ccdc71l Gpi1 Rnf180 Zxdc Arfgap3 Limk2 Gmnn Pkm Wnt5b Tmem207 Rpap2 Ccdc186 Ncoa7 Bptf Celf2 Txnrd2 H3c15 Tph1
Mtmr4 Ccdc47 Nceh1 Prrc2c Rab11fip2 Deptor Rffl Ypel5 U62386 Lrrc8c Cmtm6 Nacc2 Gad2 Gtf3c4 Tm4sf1 Trim24 Trappc2 Gsdma Zfp697 LOC100048117 Il6 Rnf41 Rab33b Snapc1 Ifngr2
Rab7 Tgfbi Fam98b Ttc6 Uprt Gm266 Hcfc1 Ppm1a Ifi202b Arl5a Mtf2 Myo3a Pros1 Carns1 Hspa13 Ubxn6 Csnk2a2 B3galt1 Rgs5 Adgrf5 Zfp451 Mob4 BC005537 Foxk2 Tor1b
Sptlc2 Acsl5 Htatip2 Hltf Retreg1 Pomgnt1 MARC2 Cradd Synpr Ehhadh Map4 Selenoi Lcorl Taf7l2 Ube3a Fgfr2 Noazfp Laptm5 Fam204a Irf5 Dlg2 Uqcrc2 Ints9 Wipi1 Cldn2
Pcdhac2 B3galt5 Il4ra Spg7 Cxcl5 C77789 BM219442 Rnf185 Otud7b Cfap418 Txndc12 9530053H05Rik Tmem41b Ern1 Nek6 Ms4a6d Enox1 Xdh Zbp1 H1f2 Gpx1 Acp3 Uspl1 Plxdc2 Tor1aip2
Nxn Bnip3 Tmem164 Id4 Hif1a Ccser1 Ciao1 Amigo2 Eya3 Pde7b Dnajb11 Svil Rnf19b Madd Xkr4 Pgs1 Cftr Gemin6 Twf1 Slc4a4 Mal2 Chpf2 Ttl Gapdh Slc7a7
Xpo6 Kif1b Pnp2 Trim27 BG069873 BB357628 Hyou1 Tbcel 5730460C07Rik Spic Scn9a Cpox Dnm3 Ca13 P4hb Ube2d2a Insl6 Lgmn Apobec1 Mllt11 Cct3 Atl1 Ints3 BB668084 Gm17767
Sap18 Bex3 Tmem178 Kplce Vps25 Aqp4 Pdrg1 Ddx19b Igf2r Lrig3 Rerg Tram1 Tax1bp1 Chst9 Ccdc91 Gcsh Clec1b Ppfibp1 Ccnc Mos Nudt11 Ctnna1 Enpp2 Bcap29 Map7d2
H2-Q7 Cux2 Mrc1 Hspa2 Derl2 Zfp120 BE651535 Kdm5a Sptlc1 Epb41l4a Agfg1 Spryd7 BE948255 Rap1gds1 Ncan Creb3 Rnasel Cdk10 Aida Crispld2 Golph3l Adtrp Panx1 Cpxm2 Tst
Rora Nip7 Hsbp1 Glo1 Atp8a1 Mcfd2 Enc1 Sowahb Cfb Elavl2 Ak4 Uhrf2 Slc9a6 Arsa Klhdc2 Tmem74 Rit1 Bcl2l2 Pde1c Sncb Sdf2l1 Elmo1 Btbd8 Dpy19l2 Abcc5
Pag1 Mief1 Tnip1 Adm2 Elp3 Abtb2 Ina Gm10128 Krtap13-1 Crbn Cntn3 Gfra3 Prl3d2 Hsp90b1 Stag1 Scamp5 Acvr1c Slamf8 Rdh9 Gpx3 Rps6ka6 Ptpn9 Nek7 Trpm1 Prpf40a
Ttyh1 Ero1a BG074974 Slc25a20 Minpp1 St3gal6 Zfp82 Gnal Ints6 4930480K02Rik Pde8b Pitpnc1 Nipa2 Eef1akmt1 Narf Anapc16 Matn2 Hapstr1 Adgrg6 Cish Rabgap1l Zbtb20 Ms4a4c Bcat1 Igfals
Dct Slc39a1 Soat1 Krtap14 Zcchc14 Rabepk Shox2 Pgd A330033J07Rik Cln8 4921525O09Rik Acad11 Cyb5a 4930557B21Rik Disp2 Usp47 Wfdc15b Spout1 Spcs1 Tlcd4 Tpi1 Ube2m Pigg Cdc14a Itga10
Cndp2 Cdc42se2 Aldoa Dhx40 Sod1 Rnf8 Xpa Angptl8 AU016576 Spop Slc38a10 Ces5a Pgk1 Eps8 Tdo2 Tm9sf2 Ensa Nhsl3 Rbbp8 Dph6 Cox5a Mcph1 Zdhhc23 Dixdc1 Tmc7
Ywhah Zdhhc6 LOC100505173 Tmem47 Serinc1 Dipk1a Rps6ka5 Abca1 Tap2 Acox1 Sun3 Sox11 Surf4 Tmem40 Fabp4 Gabarapl1 3222402N08Rik Tmed9 Gpa33 Lpp Ca8 Arfgef2 Rwdd2a Socs2 Tmem168
Ptx3 Mfsd6 Pdia4 Prpf6 Ankrd37 Slc5a9 Tnfrsf11b Tnpo1 BG069694 Stx12 Rph3a Cks1b Tmed5 Tpd52l1

Down-regulated or lower (527):
Adarb1 BB339034 Prkci AU043103 Npas3 Iqsec1 5530601H04Rik Grin2a Klk1b3 AW213766 Lgi2 BG084330 C920021L13Rik 9030607L02Rik Ppt1 G0s2 BB307636 Tmem139 Pcsk9 4933436N17Rik Tmsb15l Fxr1 Zc3h14 Stmn1 Vav2
Selenbp1 Ing2 2900026A02Rik Hdac6 AU040100 Syncrip Mybph 1110020A21Rik Gpr137b Myo5b Bcl11a Patz1 BE852876 Samtor Inpp5a Dynlt2b Jup Anxa2 Ninj1 Pyy Ndrg1 Vsnl1 Jag2 Mad2l1 Rpl18
Slc6a9 AI597042 Itm2b Ccl27b Dok7 BB361748 Tex15 Ccdc136 Mrps5 Lin9 Ccna2 Pcbd1 1428670_AT Ptprg BM224051 Dicer1 Relch T2 P3h4 Ttll11 Wwc2 Mthfd2 Ndufb6 BE992966 Rgs11
Uqcc5 Lzts2 Acot2 Glul Mela Clxn Adora1 Bcl9 Ttll10 Fam120aos GM19970 Hmgn3 Slc30a8 Rpl37rt Nt5dc2 Etv1 Pcdhb4 Eif4g2 Nrip2 Ncbp2as2 Ewsr1 Pitpnm2 AI174045 Rpl31-ps17 Oxsm
Pick1 Reln AA863600 Map1a BC030499 BG073566 Atxn2 Ctf1 BG069607 Cntn1 Prom1 Ctdsp2 Myl12b 1700066C05Rik Ccdc138 Gstm2 Zfpm1 AA675344 Il1r1 Tox Epb41l2 Hes3 Pigyl Rpl13 Prl7a1
Zfp691 BB344289 Smim10l1 Chchd10 Hspa12a C230072F16Rik Sp8 5830442K09Rik Samd5 BM238390 Fhod3 Slco1a6 Ercc8 Spag1 Dab2ip Plscr3 Kalrn Sulf2 C130073F10Rik Cstf3 Caps2 Syne4 Vps37a Dcaf7 Xpo7
Banf2 Mvb12b Papola Aatk Prdm16 Hpcal1 Mrps24 Ptpn13 Ribc1 Ska1 Zfp644 Fam107a Slc38a3 BB540658 Trim28 H3f3a Nanos1 2900093K20Rik BB248804 Ntm Sfxn3 4930517E11Rik Parp11 E430016F16Rik 5830490A04Rik
Insrr BB497304 Cotl1 St8sia2 Tox3 Samd14 Cib4 Tmtc1 Fus Bscl2 Rps19 Irx2 AU014876 H3f5 Kctd14 Il11ra3 Slc38a5 Foxp1 4833441D16Rik Mlph Phf14 Sh3bgrl2 Chchd7 Cdkn1b 9530006O14Rik
Shisa2 1700105P06Rik Nes C820005J03Rik Gm5617 Mtres1 Tob2 Tpbg Emid1 Tmem179b Zfp365 Anxa11 Rps8 BB220904 Degs2 6530413G14Rik Armc9 Cxadr Zfp280c Pdgfa Vegfd Ptprt 5830454E08Rik Rorc Rpl28
BE628495 BE633750 AK020571 Mansc1 BB392770 Pi4ka Gm9648 BB076850 BB106520 Scg5 BM939341 Anapc10 BC020402 Nectin3 Myo15b Kmt5a Gcat Tardbp Ywhaq Arhgap17 Stra8 Pappa2 Arhgef2 Hba-x Hoxc5
BE986094 Nlgn3 Tmem65 Rcsd1 Tlcd1 E330034G19Rik Gjd2os Slc4a7 H1f0 Ybx3 Gcg Csmd2 Coa8 8430432A02Rik Rasd2 Prpf39 Dctpp1 Zfp148 Cep15 Clmn Braf Galns BB468700 Irx1 Fads2
Col18a1 AW556334 Ano6 Dapl1 Odf4 Gc Pdlim5 Akr1c14 4930463O16Rik 4932412D23Rik Sephs2 BG073919 Cracdl 4932443L11Rik Mecr Spopl Atf7ip2 C030007D22Rik Gm17275 Kri1 Tnik Stk39 BB549552 Necab2 Arhgap9
Chlsn Ttc7 BB126071 Tmem256 1010001B22Rik Sdc2 Trmt9b BM220820 Neto2 Fabp3 Stc2 Gab1 Hnrnpab BC037034 D330013E07Rik Usp3 Ugt2b34 Tmem131l Gm10791 L1cam Fancc Otoa Rbmx Baz2b 1700086P04Rik
Prrc1 Tat Itpr3 Map4k4 Cadm1 Usp29 Fkbp3 2900046D03Rik Pld1 Snhg5 BG074150 LOC100504423 Isca2 AW492145 Impdh2 Fadd Nrxn1 Speer4a1 Fxyd3 Zbtb25 Rev3l Gm9790 Carmil3 Ctbp1 BM240017
Ankib1 Cpe Agbl4 Nhlh2 BB433596 Maf AU042951 Slc22a23 2610012C04Rik Meis1 Nr6a1 2310065H11Rik S100a16 Ncor1 Golga7b Mrpl21 Rps17 Cbs Rb1 C79240 Syne1 Wwc1 Anapc5 Atp5if1 Trav12n-2
1500009L16Rik Ppp2r5a Cdca8 Cd7 Utp14b Snrpf Acaa2 Hmgn1 Gna11 BB161726 Gm8350 Cpne9 Entr1 Hspbap1 Tanc2 Sst Igf2 S100a6 BB535836 Foxm1 Api5 Mgam Limd2 Vipr1 Prdm2
BB748505 BC061194 BC021831 Mbd1 5830407E08Rik Cdc50b Phykpl Macrod1 Kcnj6 C77027 2310010J17Rik Chd5 Tubb4b Serinc3 AI503316 Myadm Hspb8 Samd4 D10Ertd447e LOC100049077 Tlcd3b Zmynd8 Ubn2 Plek2 Rab27b
Sarnp Kif12 Chac1 Kcnh1 AI847963 Kctd18 Ifitm2 Bex1 C1qtnf4 BG065302 Spsb4 Cdh13 Slamf1 Trgv1 6330415G19Rik BB524771 Ptrh2 BE991737 Cox8a A230051N06Rik Plxna1 Gm8273 AV303202 Mlxipl Hgsnat
Rbm8a D8Wsu26e Rbm33 Sh3bgrl Mecom Aldh2 4930519E07Rik Maged2 Slc6a1 Adcy9 Snhg8 Rcn1 Sez6l BB449824 5530401A14Rik Cntnap2 Ghsr Malat1 Gria3 Ptar1 Csdc2 Slitrk1 Ppp1r37 Skp1 Eml5
Insm1 Gpr19 Rpf1 Rhobtb3 Snrpg Timmdc1 Cd24a Lyst Cks2 Ankrd29 Slc22a17 Ipo7 Arhgef17 Rps2-ps6 Eps8l2 Cdk13 Pdcd11 Ankhd1 Fah Cstpp1 Cr1l Hhex A930001A20Rik Iscu Lrig1
Six4 BM117103 BE945685 Pkig Catsperd Gria2 Casp7 Arg1 Med13 Btg1 BG068653 Ldlrad3 Trib2 Cxcl16 Edn3 Gm19544 Anpep Th 1700026J12Rik Actb BC025920 BB019247 BE979939 Gpd2 Rpp40
Rbp4 BG074667

Study: GDS4320
